Gene set: CPC008 HT29 6H-BRD-K17086338-10.0
Species: Homo sapiens
Database: Enrichr library LINCS L1000 Chem Pert
Set type: genes differentially expressed after treatment with a drug or compound
Resource: https://clue.io/

Up-regulated or higher (18):
PLXDC1, MNAT1, CHD3, SIKE1, ASAP3, DHRS2, PLXNA1, ATF4, NRIP1, COL8A1, SPPL2B, SKIC2, AMT, AKR1C1, CENPM, RFX1, EPHA7, AMZ2

Down-regulated or lower (17):
- G6PC2 (glucose-6-phosphatase catalytic subunit 2)
- OR10J1 (olfactory receptor family 10 subfamily J member 1)
- SPICE1 (spindle and centriole associated protein 1)
- BAG3 (BAG cochaperone 3)
- SYNRG (synergin gamma)
- AMDHD2 (amidohydrolase domain containing 2)
- SNHG20 (small nucleolar RNA host gene 20)
- ARID4B (AT-rich interaction domain 4B)
- TAPBPL (TAP binding protein like)
- MAPKBP1 (mitogen-activated protein kinase binding protein 1)
- ITGA4 (integrin subunit alpha 4)
- NPAS1 (neuronal PAS domain protein 1)
- SIGLEC8 (sialic acid binding Ig like lectin 8)
- AASS (aminoadipate-semialdehyde synthase)
- ID4 (inhibitor of DNA binding 4)
- GJB3 (gap junction protein beta 3)
- TM4SF1 (transmembrane 4 L six family member 1)
